Set: CPC001 HCC515 24H-jak3 inhibitor vi-10.0
Species: Homo sapiens
Database: Enrichr library LINCS L1000 Chem Pert
Set type: genes differentially expressed after treatment with a drug or compound
Resource: https://clue.io/

Up-regulated or higher (133):
- NHLRC2 (NHL repeat containing 2)
- CD40 (CD40 molecule)
- BIRC5 (baculoviral IAP repeat containing 5)
- DYRK2 (dual specificity tyrosine phosphorylation regulated kinase 2)
- P2RY2 (purinergic receptor P2Y2)
- ATXN10 (ataxin 10)
- STUM (stum, mechanosensory transduction mediator homolog)
- ZNF821 (zinc finger protein 821)
- AIRIM (AFG2 interacting ribosome maturation factor)
- CALM3 (calmodulin 3)
- CCNA1 (cyclin A1)
- HLTF (helicase like transcription factor)
- BMP3 (bone morphogenetic protein 3)
- CERS4 (ceramide synthase 4)
- HLA-C (major histocompatibility complex, class I, C)
- BFSP2 (beaded filament structural protein 2)
- CASKIN2 (CASK interacting protein 2)
- EPS8 (EGFR pathway substrate 8, signaling adaptor)
- ANP32A (acidic nuclear phosphoprotein 32 family member A)
- PMP22 (peripheral myelin protein 22)
- AP2S1 (adaptor related protein complex 2 subunit sigma 1)
- LOC100507009
- DDX28 (DEAD-box helicase 28)
- KLK3 (kallikrein related peptidase 3)
- AKR1B1 (aldo-keto reductase family 1 member B)
- NUDT21 (nudix hydrolase 21)
- ZKSCAN5 (zinc finger with KRAB and SCAN domains 5)
- TM4SF1 (transmembrane 4 L six family member 1)
- TBC1D1 (TBC1 domain family member 1)
- SYK (spleen associated tyrosine kinase)
- P2RY14 (purinergic receptor P2Y14)
- FOXC2 (forkhead box C2)
- IFNAR1 (interferon alpha and beta receptor subunit 1)
- KIAA0319 (KIAA0319)
- CCR9 (C-C motif chemokine receptor 9)
- LMX1B (LIM homeobox transcription factor 1 beta)
- CAPZA2 (capping actin protein of muscle Z-line subunit alpha 2)
- LEPR (leptin receptor)
- YRDC (yrdC N6-threonylcarbamoyltransferase domain containing)
- CACNG5 (calcium voltage-gated channel auxiliary subunit gamma 5)
- DCAF11 (DDB1 and CUL4 associated factor 11)
- DNAI2 (dynein axonemal intermediate chain 2)
- LAMA2 (laminin subunit alpha 2)
- HCG4 (HLA complex group 4)
- HINT1 (histidine triad nucleotide binding protein 1)
- ARSD (arylsulfatase D)
- HOMER2 (homer scaffold protein 2)
- PPP1R7 (protein phosphatase 1 regulatory subunit 7)
- ADSL (adenylosuccinate lyase)
- GLP2R (glucagon like peptide 2 receptor)
- BTBD2 (BTB domain containing 2)
- C6orf62 (chromosome 6 open reading frame 62)
- HNF4G (hepatocyte nuclear factor 4 gamma)
- NRF1 (nuclear respiratory factor 1)
- PTPRF (protein tyrosine phosphatase receptor type F)
- IKBKB (inhibitor of nuclear factor kappa B kinase subunit beta)
- RNH1 (ribonuclease/angiogenin inhibitor 1)
- LCK (LCK proto-oncogene, Src family tyrosine kinase)
- CAPRIN1 (cell cycle associated protein 1)
- OAT (ornithine aminotransferase)
- CDK7 (cyclin dependent kinase 7)
- COPZ2 (coat protein complex I subunit zeta 2)
- HGD (homogentisate 1,2-dioxygenase)
- HLF (HLF transcription factor, PAR bZIP family member)
- GSC2 (goosecoid homeobox 2)
- APOO (apolipoprotein O)
- FBLN1 (fibulin 1)
- CDC40 (cell division cycle 40)
- INPP1 (inositol polyphosphate-1-phosphatase)
- HADHA (hydroxyacyl-CoA dehydrogenase trifunctional multienzyme complex subunit alpha)
- ATP5F1D (ATP synthase F1 subunit delta)
- ARRB2 (arrestin beta 2)
- PNMA2 (PNMA family member 2)
- HDGFL3 (HDGF like 3)
- IRS4 (insulin receptor substrate 4)
- DKK3 (dickkopf Wnt signaling pathway inhibitor 3)
- DTNA (dystrobrevin alpha)
- TFPI (tissue factor pathway inhibitor)
- ADCK2 (aarF domain containing kinase 2)
- ALDH1B1 (aldehyde dehydrogenase 1 family member B1)
- ITPR1 (inositol 1,4,5-trisphosphate receptor type 1)
- MSX1 (msh homeobox 1)
- KLRC3 (killer cell lectin like receptor C3)
- PTPN1 (protein tyrosine phosphatase non-receptor type 1)
- UTP14A (UTP14A small subunit processome component)
- CCHCR1 (coiled-coil alpha-helical rod protein 1)
- TATDN2 (TatD DNase domain containing 2)
- PDIA5 (protein disulfide isomerase family A member 5)
- IFT81 (intraflagellar transport 81)
- CCND2 (cyclin D2)
- EIF2B4 (eukaryotic translation initiation factor 2B subunit delta)
- FRZB (frizzled related protein)
- RAD51C (RAD51 paralog C)
- ANXA11 (annexin A11)
- BDH2 (3-hydroxybutyrate dehydrogenase 2)
- CDK11A (cyclin dependent kinase 11A)
- BBS9 (Bardet-Biedl syndrome 9)
- DDX18 (DEAD-box helicase 18)
- NPRL3 (NPR3 like, GATOR1 complex subunit)
- ALDH7A1 (aldehyde dehydrogenase 7 family member A1)
- RBCK1 (RANBP2-type and C3HC4-type zinc finger containing 1)
- TAF1A (TATA-box binding protein associated factor, RNA polymerase I subunit A)
- RNMT (RNA guanine-7 methyltransferase)
- ACAA2 (acetyl-CoA acyltransferase 2)
- AURKA (aurora kinase A)
- NPAS1 (neuronal PAS domain protein 1)
- CHRNG (cholinergic receptor nicotinic gamma subunit)
- ALAD (aminolevulinate dehydratase)
- TAF4 (TATA-box binding protein associated factor 4)
- GABRA3 (gamma-aminobutyric acid type A receptor subunit alpha3)
- MRPL24 (mitochondrial ribosomal protein L24)
- PAPOLA (poly(A) polymerase alpha)
- ANKRA2 (ankyrin repeat family A member 2)
- RAD50 (RAD50 double strand break repair protein)
- SPDEF (SAM pointed domain containing ETS transcription factor)
- DHRS7 (dehydrogenase/reductase 7)
- HSPG2 (heparan sulfate proteoglycan 2)
- ACTG1 (actin gamma 1)
- GAPDH (glyceraldehyde-3-phosphate dehydrogenase)
- NQO2 (N-ribosyldihydronicotinamide:quinone dehydrogenase 2)
- AIMP2 (aminoacyl tRNA synthetase complex interacting multifunctional protein 2)
- APOE (apolipoprotein E)
- POU4F3 (POU class 4 homeobox 3)
- DICER1 (dicer 1, ribonuclease III)
- HAVCR1 (hepatitis A virus cellular receptor 1)
- LONRF3 (LON peptidase N-terminal domain and ring finger 3)
- IDH3A (isocitrate dehydrogenase (NAD(+)) 3 catalytic subunit alpha)
- HTR5A (5-hydroxytryptamine receptor 5A)
- HLA-DMA (major histocompatibility complex, class II, DM alpha)
- EPS8L1 (EPS8 signaling adaptor L1)
- TRIM13 (tripartite motif containing 13)
- CACNG4 (calcium voltage-gated channel auxiliary subunit gamma 4)
- DNAJC22 (DnaJ heat shock protein family (Hsp40) member C22)

Down-regulated or lower (230):
ABCC3, ABCC8, ABCF2, ABHD5, ABHD6, ACOX1, ACRV1, ACTB, ADAMTS7, ADCY2, ADD3, AJAP1, AKAP13, AKR1C1, AKTIP, ALDH1A2, ALDH6A1, AMACR, AMOT, ANAPC5, ANGEL2, ANK1, ANK2, ANXA2P3, AOAH,
AP2B1, APAF1, APEH, APOA1, APPBP2, ARAP2, ARG1, ARHGAP15, ARHGAP33, ARHGAP35, ARHGDIB, ARHGEF17, ARHGEF40, ARPP19, ARTN, ASB1, ASMT, ATF7IP, ATG12, ATP5MJ, ATP6V0A1, ATXN7L1, B3GNT3, B4GALT7, BAD,
BAIAP2, BEND5, BICD1, BID, BLCAP, BLOC1S1, BMAL1, BMX, BTN3A1, C2CD2, CACNA1I, CALCRL, CALM3, CAMK4, CAND2, CASP10, CASP2, CD36, CD47, CD6, CD7, CD84, CD86, CDKL5, CDS2,
CENPM, CEP164, CEP97, CERS2, CHD3, CHIC2, CHKB, CIC, CIZ1, CLDN3, CLEC7A, CLN3, COCH, COL4A6, COL5A1, COLEC11, COPB2, CREM, CRISP3, CRK, CRYGA, CRYGB, CRYGC, CTAG2, CUL4B,
CYB5B, CYP17A1, CYP2D6, DAXX, DCAF16, DCUN1D4, DDX47, DDX54, DEGS1, DHRS2, DHX38, DHX9, DIDO1, DLG1, DNAJC4, DR1, DSP, DTX3, DUSP26, EDAR, EFCAB11, EFNA4, EGR1, EHD3, EIF1AX,
EIF5A, ELF4, ELK4, EPAS1, EPRS1, ERG, EVA1B, EVX1, EYA2, F9, FADS1, FAM120A, FAM163A, FASTKD5, FBXW10B, FERMT2, FGF18, FGFR2, FOXD2, FOXO1, FOXO4, FPR1, FUBP1, FXYD6, GABBR1,
GABRP, GANAB, GCAT, GFI1B, GFPT1, GJD2, GLRX, GNG11, GNL3L, GOLGA4, GOLGB1, GPATCH3, GPR161, GPRASP3, GRB14, GRK3, GRM4, GTF2A1, GUK1, H2AZ2, HAO1, HBB, HERC5, HESX1, HFE,
HNRNPH2, HNRNPL, HROB, IFT74, IL1B, IL27RA, ISG20L2, ITGB5, KDELR2, KIAA0753, LDLRAP1, LRRC41, LSR, MAPRE3, MARCKS, MISP, NFIL3, NOX5, NPY4R, NR2F6, NRIP1, NRXN3, OXCT1, OXSM, PCM1,
PMAIP1, PPAT, PPP1R17, PPP2R5D, PRKACA, PROS1, PRR5, PXN, PYY, RAB27A, RPL39L, RPN1, RPS6KA1, RRN3, SKP1, SNHG20, ST6GALNAC2, STAT5B, TENT4A, TFDP1, THAP11, TIMM17B, TSEN2, UTP25, VAPB,
WIPF2, ZC2HC1C, ZNF274, ZSCAN18, ZSCAN2
